# human papilloma virus (HPV)_human_head and neck squamous cell carcinoma (HNSCC) tumors_GDS1667_microbe:170

Organism: Homo sapiens
Source: Enrichr library Microbe Perturbations from GEO
Set type: genes differentially expressed after infection
Resource: http://www.ncbi.nlm.nih.gov/geo/

Up-regulated or higher (337):
ABCA17P, ABCC5, ACAP2, ACAT2, ACTL6A, ADAMDEC1, ADIRF, ADRB2, AGL, ALG6, ANKRD36, ANKRD37, AP2M1, APOBEC3A, APOBEC3B, APOC1, APOL1, ARHGEF3, ARMCX6, ASF1B, ASS1, B3GNT5, BCAS2, BEND3, BEX2,
BHLHE40, BLNK, C14orf39, C3orf52, C3orf70, C5orf34, CALHM6, CAPN14, CAPNS2, CBLN2, CCDC50, CCL20, CCNB1, CCNE2, CCNL1, CD274, CD8A, CDC7, CDKN2A, CDKN2B, CELSR3, CENPK, CENPQ, CENPU, CENPW,
CEP19, CEP70, CIP2A, CKMT1A, CLCA4, CLDN1, CLDN23, CLEC2B, CLGN, COL11A1, COL21A1, COMMD2, COXFA4L3, CPM, CPOX, CXADR, CXCL10, CXCL17, CYP4X1, DAPL1, DCUN1D1, DDB2, DEK, DHFR, DHRS3,
DKFZP586B0319, DLEU2, DMXL1, DNAJB11, DNAJC19, DONSON, DRC9, DSC3, DTX3L, E2F7, E2F8, ECT2, EGFL6, EGR2, EGR3, EHHADH, EIF4G1, ELF3, ENPP5, EP300-AS1, ERMP1, EYA2, EZH2, FABP5, FAM162A,
FAM221A, FAM3B, FANCL, FBLN7, FBXO45, FOS, FOSB, FOXQ1, FZD10, GABRE, GADD45A, GBP2, GBP6, GEN1, GET1, GIPC2, GMPS, GNB4, GOLGA6L5P, GPAT2, GPC2, GPR87, GRAMD1C, GRHL3, GTPBP8,
H1-2, H2AC11, H2BC12, HADH, HDAC1, HEBP2, HENMT1, HLTF, HNRNPU, HOOK1, HS6ST2, HSPA2, HSPBAP1, IGFBPL1, IL20RB, IL33, IQCB1, IRX3, ITGB3BP, JUN, KBTBD12, KCNS1, KDM5D, KIF11, KIF15,
KLHL24, KNTC1, KPNA1, KRT13, KRT15, KRT19, KRT24, LAMP3, LINC01305, LINC02603, LIPH, LMNB1, LNP1, LOC100129550, LOC100509764, LOC220729, LOC283588, LOC375196, LOC646214, LOX, LRATD1, LSG1, LY75, LYPD3, MACC1,
MAGEF1, MAJIN, MAL, MAL2, MANEAL, MAOA, MAP7D2, MARVELD2, MCCC1, MCM2, MCM6, MEIS1, MFSD1, MID1IP1, MIR570HG, MIRLET7D, MLF1, MLH1, MRPL47, MSL2, MT1X, MUC1, MYO3A, MYO5C, NAA50,
NADK2, NCAPG2, NCEH1, NDRG1, NDUFB5, NEFH, NEFL, NEURL1B, NEXMIF, NFIA, NMU, NOP58, NR1D2, NRARP, NRIP3, NRTN, NUP210, NUSAP1, OPA1, PAX1, PAX8-AS1, PCNA, PCOLCE2, PCP4L1, PCYOX1L,
PDCD10, PHF13, PIGA, PIGX, PKIA, PLAC8, PLOD2, PLS1, PLSCR4, POLE2, POLR2H, PPP2R3A, PRIMA1, PROS1, PRPS2, PRSS12, PSMD2, PTN, PTTG1, RAP2B, RBBP7, RBMXL1, RFC4, RFPL1S, RGS1,
RIBC2, RMI1, RMI2, RNF168, RPA2, RRM2, RTKN2, SACK1C, SASS6, SCML1, SCML2, SDC4, SDHAP2, SELENOP, SENP2, SENP5, SFRP4, SHOX2, SLC10A4, SLC25A36, SLC28A3, SLC35G2, SLF1, SLFN13, SMC2,
SMC4, SMIM22, SOST, SOWAHA, SOX30, SPESP1, SPICE1, SSX2IP, ST6GALNAC1, STAG3, STIL, SUMF1, SVIP, SYCP2, SYNGR3, TACSTD2, TAF7L, TAFA4, TBC1D15, TBCCD1, TCAM1P, TDRD10, TDRD9, TFDP2, THBD,
TIPARP, TLCD4, TMC4, TMEM255A, TMEM268, TMEM41A, TMSB15A, TNFAIP8, TNFSF10, TOPBP1, TRIM59, TTK, TUSC1, TXNDC16, U2SURP, UBD, UBXN7, UGT8, USP1, VCAM1, WDR53, WDR76, WEE1, WNK3, XK,
YBX2, ZDHHC23, ZIC2, ZMAT3, ZNF185, ZNF367, ZNF503-AS1, ZNF543, ZNF711, ZNF750, ZWINT, ZYG11A

Down-regulated or lower (263):
CDH5, FREM2, UGT1A8, SPRR2B, WFDC21P, CD93, CT45A1, TAF1D, PPBP, KLK6, KLK12, PLAG1, UGT1A10, AGT, RAB38, MIR646HG, PLA2G4A, SH3RF3, PRSS23, MAMDC2, HEY1, IL36RN, ARMCX1, FBN2, MMP13,
SPINK7, SMPX, ZNF14, PROM1, COL15A1, CCND1, APELA, SLC12A2, PROK2, LFNG, MTMR2, SPINK6, LOC100506267, FGFBP2, APCDD1, ASPRV1, ECI2, CYP4F3, SSR4, SESN3, CCDC3, SLC7A11, TALDO1, AHR, LTO1,
FLNC, PRSS1, AKR1C3, ODC1, LOC100506828, NMRAL2P, LHFPL6, MLLT11, HBB, PMEPA1, BCL2A1, TFPI2, FKBP9, WNT5A, NAP1L2, SOSTDC1, WNT6, NUAK1, MXRA7, ECM1, TSPAN11, C16orf54, AMIGO2, GREM1, PODXL,
FLRT3, LINC01210, KHDC1L, SPARCL1, CPS1, MYO1B, AKR1B10, LGALSL, APOD, CLDN8, C5AR1, CXCL6, S1PR1, PTDSS1, MAP2, GTSF1, SBSN, NELL2, DNMT3B, IRS1, CSPG4, SGCE, TNC, COL4A6, SALL1,
GNG11, FGF19, COL4A2, LOC101927151, CRISPLD1, DPAGT1, S100A4, LGALS1, MAGEA11, PEG10, CAMK1D, CXCL14, CT45A3, CSF2RB, S100A7, PALM2AKAP2, PI3, GPX2, PNLIPRP3, FLG, SLC7A5, TP53TG3B, H19, TMEM45B, CXCL8,
IGFL1, OR7E156P, ZNF615, DUSP14, DIO2, SPON2, FST, SPRR1A, DGCR11, S100P, CALB1, CRCT1, EPCAM, LPCAT1, KLK7, KRT14, FGFBP1, LINC02874, LCE3D, G0S2, CNFN, CNIH3, PTH2R, POU6F2-AS2, MAGEA1,
POPDC3, SPRR3, CES1, IL18, MMP3, S100A12, FLRT2, DLX2, F2RL2, KLK8, CXCL3, MMP12, MMP1, PPP1R14C, SELE, DNER, CYYR1, AKR1C1, FAM171A1, LOC100132891, KLK11, LOC100131262, SPRR1B, STEAP4, BAMBI,
ADGRL4, SSB, RPTN, PCDHB2, ARSJ, CDK6, OPN3, KRT1, CAV2, ITPRID2, SORL1, TENM2, FAM162B, KRT17, LRP4, TM9SF2, PIGR, MMP10, THBS2, ZSCAN31, TOMM7, TIMP1, GDA, RRAS2, KLK10,
KRTDAP, PKIG, CER1, GPR158, TSIX, ABCA12, KRT23, ATP6V0A4, XCL2, DNAJB6, SAA2, PCSK5, ABCC1, BIK, DMKN, C11orf96, SELL, ZBED2, PALM3, MRPL21, PLPPR4, DSG1, PLCB1, PRR5-ARHGAP8, CCL18,
CRIP1, IGFBP6, GPAT3, TOX2, IL1B, PFN2, TBC1D4, DKK1, CHN1, GLDC, SLC6A14, PTPRZ1, LOC100288985, SLC16A4, ACKR4, PTHLH, CAV1, AKR1C2, SLCO1B3, LOC645166, COL4A1, ELFN1, S100A7A, MAP9, FEZ1,
KRT6A, SELP, CXCL1, RAB31, LDLRAD3, BPGM, IL24, EXT2, IL1R2, SPRR2G, PCAT19, PDGFA, SLC35F2

Study: GDS1667
